# Cilostazol-1500 mg/kg in CMC-Rat-Heart-3d

Organism: Rattus norvegicus
Source: Enrichr library DrugMatrix
Set type: genes differentially expressed in rat or human cells and tissues after a compound
Resource: https://ntp.niehs.nih.gov/drugmatrix/

Up-regulated or higher (310):
Dnaja2, Pcca, Col6a3, Abhd18, Atp5f1d, Slc25a3, Apoe, Pabir1, Jup, Ap2m1, Cox5a, Chkb, Hmga2, Ibsp, Prph, C1qa, Sytl2, Gstp1, Micos10, Phldb1, Hhatl, Hspb7, Ldha, Ppp1cc, Dkk3,
Prdx1, Asic3, Penk, Tgm2, Atp6v1f, Ephx2, Snx33, Ndufs7, Fam111a, Sparcl1, Anxa1, Inhbe, Scn1b, Dnajb9, Hspb8, Ppp2r1b, Casq2, Cycs, Plekhb2, Nop53, Mgp, Sgta, Coq7, Glod5, Qki,
Acads, Sln, Atp5mc2, Rabl6, Rho, Cd63, Idh3g, Ndufa3, Pecr, Bola1, Srsf5, Ppm1f, Pde4b, Ddx1, Wipf3, Plpp7, Clk3, Dram2, Vdac2, Rps11, Txndc15, Nlgn2, Mlycd, Psmd4, Eif2s1,
Pgm1, Cisd3, Spop, RGD1561181, Adra1b, Inha, Ccdc47, Npm1, Rps10, Slc25a4, Stx4, Parp1, Trim28, Ndrg4, Macrod1, Tle5, Trak2, Nudt4, Akr1a1, Cops9, Dohh, Klf9, Ypel3, Psmb3, Pdlim4,
Isca1, Cd36, Got2, Htra1, Vegfb, Naxe, Ctbp1, Mdh2, Med1, Alpk3, Slc6a8, RGD1564906, Slc2a4, Dsp, Selenbp1, Cpt2, Serping1, Csrp3, Camk1, Psmd3, Smtn, Map2k5, Psme1, Gnaq, LOC364802,
Rnaset2, Calm3, Itm2c, Popdc2, Copz2, Mylk3, Tpm1, Atp5mf, Hipk2, Psmd11, Col6a1, Psma1, Cpt1b, Cuta, Tpm4, Nrbp2, Atp5pb, Calm2, Wbp2, Fhl1, Rab11b, Npc2, Hddc2, Man1c1, Pmpca,
Ngdn, Cyb5b, Adora3, Jtb, Etf1, Gclm, Pmm2, Pgm5, Cog2, Ak3, Vps25, Nudt3, Tacr1, Rpl12, Furin, Tatdn2, Ppp1cb, Phpt1, Exosc4, Lmo4, Rexo2, Gpx3, Psmd2, Crat, Coq3,
Raly, Mpst, H1f0, Hspb6, Tmem38a, Mmp2, Ndufb7, Ywhag, Sft2d1, Ucp2, Gdi2, Cdc42, Hadhb, Ndufaf8, Puf60, Akr1b1, Tmem223, Slc25a20, Tpd52l1, Csde1, Obscn, Btbd2, Prdx2, Mpp1, Unc119,
Lamb2, Clu, Akt2, Gypc, Septin2, Rbpms, Csrp1, Tmem82, Scp2, Chd4, S100a4, Ltap1, Ccnd2, Fbxw5, Plec, Acsl1, Khk, Git1, Tmod1, Tsc22d1, Pdk1, Eci3, Cox17, Ube2b, Bsg,
Anxa5, Hopx, Mmp14, Psmc4, Kdelr1, Pdrg1, Eef2, Ndufa10l1, Rps6, Lzts2, Decr1, Hsd17b12, Atp5po, Hrc, Cox6a2, Atp5mc1, Guk1, Gipc2, Mif, Aoc3, Mrpl32, Gnao1, Gyg1, Lamp1, Clic5,
Bnip1, Hacd1, Nme2, Lamtor1, Sumo3, Arf5, Tmem50b, Pdlim3, Kcna2, Pitpnb, Ckm, Selenow, Trim63, Psmc1, Fmc1, Nek7, Use1, Copb2, RT1-Da, Smim7, Ldhb, Rbm10, Nsa2, Rps15, Src,
Pttg1ip, Abcb6, Cox8b, Bckdhb, Ccdc12, Fh, Rpl10, Stard10, Cryab, Spink8, Lman1, Mfge8, Smad5, Atp5f1a, Samm50, Dapk1, Galnt2, Swi5, Eif5, Gatad2b, C1h19orf81, Isoc2b, Herpud1, Acat1, Lrp1,
Tmed4, Grpel1, Ccdc80, Rrad, Mybpc3, Coq10a, Alas1, Lrpprc, C19h1orf198, Sgcb

Down-regulated or lower (290):
Abra, Acadl, Acadm, Acta1, Acta2, Actn2, Actr10, Acy1, Adam15, Adamts1, Adprhl1, Agrn, Alas2, Aldh6a1, Amfr, Ankrd10, Ankrd13c, Anp32e, Arf4, Arhgef7, Arid2, Arl2bp, Arl6ip5, Atf3, Atp1b1,
Atp2b1, Atp5f1c, Atp5mc3, Babam2, Bag3, Banf1, Bmal1, Bpnt1, Btbd1, Btf3, Btg2, Bzw2, Ca14, Ca3, Casq1, Cav1, Cavin1, Cavin2, Cavin3, Ccn2, Ccng1, Cdc50a, Cdk11bl1, Cebpd, Chmp5,
Chpt1, Cidea, Cisd1, Clpx, Cnn1, Coa5, Col2a1, Col4a1, Col4a5, Cops4, Coq9, Cox10, Cox7b, Cs, Cstb, Dab2ip, Dcn, Ddi2, Ddx27, Degs1, Dennd5a, Depp1, Dlat, Dnaaf9, Dnpep,
Dock9, Dot1l, Dstn, Dync1i2, Dynll1, Dynlt3, Eef1b2, Efr3a, Egln1, Ehd1, Ehd4, Eif4a1, Eln, Enc1, Esd, Fabp4, Fads3, Fam174a, Fbln5, Fbxo11, Fcf1, Fermt2, Fhl2, Flna, Fos,
Fth1, G0s2, G3bp2, Gask1b, Ghdc, Gja1, Glul, Gpc1, Gtf2h5, Habp4, Hadh, Hbs1l, Hcfc1r1, Hibadh, Hk1, Hmgn3, Hnrnpk, Hnrnpm, Hprt1, Hrg, Hspa8, Htra3, Immt, Irf2bpl, Itgb1bp2,
Kank1, Kgd4, Pnp, Kmt2b, Kmt2c, Lage3, Lamb1, Lamtor3, Ldaf1, Ldhal1, Lmcd1, LOC494529, LOC685548, Lsm14a, Lsm5, Ltbp4, Luc7l2, Lum, Mavs, Mgat3, Mlip, Mpc1, Mrfap1, Mrpl10, Mrpl45,
Mrps27, Mrps7, Mtmr2, Mtus1, Mxd4, Myadm, Myl3, Napa, Ndufb11, Ndufb2, Ndufb5, Ndufs6, Nedd8, Nid2, Nisch, Nit1, Nme1, Nnt, Nptxr, Nrep, Nudt21, Ola1, Osbpl9, Pacc1, Pacsin2,
Palm2akap2, Pan3, Paqr6, Pcbp1, Pcolce, Pdk2, Pfdn1, Pfdn5, Pgam1, Pgk1, Phlda1, Pkdcc, Pklr, Ppargc1a, Ppfibp1, Ppp1r14c, Ppp1r3c, Ppp2ca, Ppp2cb, Prps1, Prr5l, Psma6, Psmb7, Ptgr2, Ptpn11,
Pts, Pxdn, Pyroxd2, Ran, Rbbp6, Rbis, Rcan2, Rere, Rnf10, Rock2, Rpl23, Rpl6, Rps19, Rps20, Rps3a, Rps8, Rraga, Rtl8a, Rxrg, S100a13, S100a16, Sar1b, Scn7a, Sdcbp, Sdhb,
Sdhd, Sec11c, Sf3b2, Sh3bgr, Sirt5, Slc16a1, Slc35f5, Slc38a2, Smap2, Smpd1, Snrpel1, Snw1, Snx5, Sorbs1, Sorbs2, Sparc, St3gal5, Stk10, Stmn1, Sub1, Suclg1, Sypl1, Tagln2, Tcf4, Tcp1,
Tcp11l2, Tfrc, Tgoln2, Timm10, Tjp1, Tmem11, Tmem147, Tmem14c, Tmem204, Tmem65, Tmpo, Tnfrsf12a, Tns1, Tpm2, Trap1, Trex1, Tsen34, Tspan3, Txnip, Tyrobp, Uba2, Ube2j2, Ubl3, Ucp1, Uhrf2,
Uqcrc2, Uqcrh, Urod, Usp28, Usp5, Vegfa, Vim, Wdr1, Wdr13, Wsb2, Xirp1, Ybx1, Ywhae, Zdhhc4, Zfand6
